Organism: Homo sapiens
Source: Enrichr library RummaGEO DrugPerturbations 2025
Set type: genes differentially expressed after treatment with a drug or compound
Resource: https://rummageo.com/

Down-regulated or lower (5):
RLBP1 UBE2U IGFN1 CELF6 GDPD2

Gene set: GSE176008 8 V 2 AZACITIDINE HUMAN
Study: GSE176008
